SIPA1
Homo sapiens, Harmonizome dataset LINCS L1000 CMAP CRISPR Knockout Consensus Signatures

signal-induced proliferation-associated 1. The product of this gene is a mitogen induced GTPase activating protein (GAP). It exhibits a specific GAP activity for Ras-related regulatory proteins Rap1 and Rap2, but not for Ran or other small GTPases. This protein may also hamper mitogen-induced cell cycle progression when abnormally or prematurely expressed. It is localized to the perinuclear region. Two alternatively spliced variants encoding the same isoform have been characterized to date. [provided by RefSeq, Jul 2008] (NCBI Entrez Gene Database, 6494)

Link: https://ncbi.nlm.nih.gov/gene/6494
Set type: gene perturbation
Association: gene-gene associations by differential expression of gene A following perturbation of gene B
Measurement: gene expression by L1000 assay

Increased expression (249):
MMP12 NTS OLFM4 FGFR3 EPHB2 SIRT3 MDFIC AKR7A2 IMPA2 HMGB1 POLE2 RBM34 S100A2 SRGN DLGAP5 CD40 CLCA1 CPA3 FABP1 DNMT3A MUC2 COL1A2 OIP5 DDHD2 KRT20
SNX11 GGH SPRR3 ZNF395 NUP85 KIF20A CDCA4 HAT1 CLC CCNA2 DMBT1 CEACAM5 CSRP3 ARHGEF12 PLPBP MAGEA3 DHRS11 RBM3 ITGA6 NUP37 DEFA6 GPA33 NUSAP1 REG1B EXOC5
REG3A NUDT21 LTBP1 CNN3 SUB1 SPRR1B SRP9 TBL1XR1 LMNB1 PEX2 NTRK2 DACH1 SMC2 GIPC2 ELANE AURKB H1-0 NEK2 DCK SRSF1 TFDP1 GLOD4 MUC4 CEACAM6 UGT2B17
AKR7A3 PI3 GATM TSPAN5 NCAPD2 FOXF1 DCXR TRIP13 SELENOP TCEA1 GINS2 GAPDH DEFA5 MNAT1 CHI3L1 MPO PRKDC ATP10B ASH2L AZU1 ADORA2B DPYD ID1 CEP55 B3GNT1
PRKD3 SNCAIP CIAO3 BIRC5 TAL1 S100A9 SPINK4 CA9 KIF11 CDC20 NLRP2 SERPINB4 PRDX2 PSAT1 APIP DIRAS3 NDNF SPC25 PGAM1 PTPRN2 VBP1 IPO5 CDH17 SPRR1A SDHD
TMEM106C CALML4 LSM2 AOC1 CEACAM7 TMEM100 HEPH PKM FCGBP TK1 SKP2 FERMT1 KIF15 MAP2K6 AUTS2 CD209 ITGB3BP MKI67 CLDND1 SET SPOCK2 MSH2 MCM6 ATG5 HS2ST1
DUOX2 SLC4A4 SCD NUDT2 HADHA DSG3 KIF14 PAK1 SULT1B1 EIF4EBP1 RBBP4 RPA3 NOX1 CAAP1 CXCL14 LEFTY1 ARMC1 SKIC8 SPAG5 GPSM2 RCN2 ACOT7 SLC16A1 PCK1 SLC6A8
EIF1AY REG1A PLBD1 CTSZ ANKS1B FTO PCCA UNG ALG5 RANBP1 CDC45 EGLN3 HNRNPA0 AURKA DPEP1 TMEM14A CDCA3 HSD11B2 ACP6 TACC1 CCL18 DCAF10 MCM5 ALDOB COMMD8
CTNNAL1 FSCN1 HMGB3 LAPTM4B GPM6A ACTL6A DEPDC1 MTHFD1 CHKB MMD SDC2 RFC4 INSIG1 TMPRSS11D CALB1 ENO2 TNC EML4 GALNT12 MEX3D NR2F1 HAUS4 ACADM SRP72 PSIP1
AQP4 CBX1 CAPZB TDP1 ASF1B DNPH1 SLC26A3 PRKCA VIL1 IFRD2 SUZ12 KYAT3 CHEK1 PRIM1 ERLIN2 FOXG1 KIF18B COMMD10 TPM4 CCNF NHERF1 SLC16A5 SPRR2B TMEM204

Decreased expression (250):
IFI27 ISG15 MX1 AZGP1 IFIT1 APOD IFI6 IFI44L C3 HSPA1A PROM1 SCGB2A1 MX2 LGALS3BP CFB SCGB1D2 MLPH SCGB2A2 IER5 TFPI2 HERC6 UBE2L6 SCUBE2 HMOX1 AKAP12
SRPX PLK2 SERPINB2 IRF7 EPCAM RSAD2 GPX3 REEP1 PLAAT3 CRYAB PHLDA2 CDKN1A ABAT DSP GREB1 OPN3 CLU BEX4 STAT1 ARHGAP29 SERPINA5 GADD45A IFIH1 KANK1 TACSTD2
DNAJA3 ISG20 CX3CR1 XIC HERC5 OAS2 IFIT3 BTG2 TENT5A MYOF EEF1A2 GDF15 MBL2 HSPB8 AMDHD2 FN1 TAP1 SAT1 MITF TM9SF3 TSPAN13 PARP12 PLXNC1 GNAS RAP1GAP2
TIPARP NPY1R IRF9 DNAJC12 NEU1 CTSD TNIP1 KLK5 MSMB AMIGO2 AREG LY6E ZNF91 ECM1 CEBPB MVP LTF KMO TNFRSF10B NOTCH2NLA IFI44 ADCY1 KRT7 AHR PPP1R1A
PLIN2 OAS3 GULP1 SP110 NT5E MYBPC1 HTATIP2 IRS1 HSD17B2 LAT2 PYCARD WASL RNF103 OSR2 ASPN PSMB9 FGF13 FTH1 TSPYL5 OAS1 TES DCN USP18 KRT23 HLA-B
KLHL41 TRIM22 IRS2 IL6R DDX60 UCP2 SIDT2 CDH1 DCLK1 PRSS23 ADAMTS1 H1-2 PLAAT4 NVL DKK1 THBS2 H2BC5 IFIT5 BST2 POLG2 TUFT1 SMPX NAMPT TGFA SCG5
RND3 TNFRSF12A TTC39A CYP1B1 PDGFRL STK26 MXRA5 CP IL6 MFAP5 ADAMTS5 DNAJB1 STK10 PPP1R15A PERP VNN1 RRAGD TIMP1 ELOVL2 PARP8 INHBA RPS27L CHST15 FHL1 PDE4DIP
IGF1 INPP4B OBSL1 EXOSC4 AKAP8L AMOTL2 ARMCX1 AKR1C2 SMPDL3A CCL20 TBC1D8 BAZ1A IFIT2 AKAP9 UBFD1 SLC38A2 SERPINF1 ACSL1 GAS7 PEG10 KMT5B COG7 JMJD1C JMJD6 LUM
ADRB2 CCND3 PTK2B L1CAM TSC22D2 SLC2A6 JUNB RTN2 RTP4 CYBA PTK2 GABRP H2BC12 CAPN3 KLK2 KYNU COQ8A MAMLD1 ZMAT3 MICAL1 ATF3 PKD1P1 RFTN1 REV3L DNAJC2
GPRC5B PLA2G4C THBS1 SMAD3 SPON2 MIR22HG VTCN1 RGS16 FHL2 IL1R1 KRT14 TPM1 DUSP4 DNAJB2 HECA KLK3 SLC16A6 STC2 RUNX1 CD36 DCT SPATS2L ESR1 PTP4A3 NID2
